Gene set: CPC005 A549 24H-BRD-K31342827-10.0
Species: Homo sapiens
Database: Enrichr library LINCS L1000 Chem Pert
Set type: genes differentially expressed after treatment with a drug or compound
Resource: https://clue.io/

Up-regulated or higher (86):
- ABCE1 (ATP binding cassette subfamily E member 1)
- ADRA1A (adrenoceptor alpha 1A)
- AFM (afamin)
- ANO2 (anoctamin 2)
- AOX1 (aldehyde oxidase 1)
- AP1M2 (adaptor related protein complex 1 subunit mu 2)
- APRT (adenine phosphoribosyltransferase)
- ARHGAP12 (Rho GTPase activating protein 12)
- ARHGAP28 (Rho GTPase activating protein 28)
- ARID3B (AT-rich interaction domain 3B)
- ARPC2 (actin related protein 2/3 complex subunit 2)
- ASIC2 (acid sensing ion channel subunit 2)
- ATP2C1 (ATPase secretory pathway Ca2+ transporting 1)
- ATP6AP2 (ATPase H+ transporting accessory protein 2)
- ATP6V0C (ATPase H+ transporting V0 subunit c)
- ATP6V1C1 (ATPase H+ transporting V1 subunit C1)
- BCKDHB (branched chain keto acid dehydrogenase E1 subunit beta)
- BTF3P11 (basic transcription factor 3 pseudogene 11)
- CA12 (carbonic anhydrase 12)
- CACNA1D (calcium voltage-gated channel subunit alpha1 D)
- CAPRIN1 (cell cycle associated protein 1)
- CCL19 (C-C motif chemokine ligand 19)
- CCR3 (C-C motif chemokine receptor 3)
- CD209 (CD209 molecule)
- CDC20 (cell division cycle 20)
- CDK4 (cyclin dependent kinase 4)
- CEP290 (centrosomal protein 290)
- CHRDL1 (chordin like 1)
- CIZ1 (CDKN1A interacting zinc finger protein 1)
- CLDN18 (claudin 18)
- CREB3L1 (cAMP responsive element binding protein 3 like 1)
- CYP3A43 (cytochrome P450 family 3 subfamily A member 43)
- DCAF6 (DDB1 and CUL4 associated factor 6)
- DICER1 (dicer 1, ribonuclease III)
- DIPK2B (divergent protein kinase domain 2B)
- DTNB (dystrobrevin beta)
- EPRS1 (glutamyl-prolyl-tRNA synthetase 1)
- ERAP1 (endoplasmic reticulum aminopeptidase 1)
- FAM50A (family with sequence similarity 50 member A)
- FOXN3 (forkhead box N3)
- GAPDH (glyceraldehyde-3-phosphate dehydrogenase)
- GHR (growth hormone receptor)
- GNB5 (G protein subunit beta 5)
- GUCY1B1 (guanylate cyclase 1 soluble subunit beta 1)
- GUCY1B2 (guanylate cyclase 1 soluble subunit beta 2 (pseudogene))
- GUF1 (GTP binding elongation factor GUF1)
- HEXIM1 (HEXIM P-TEFb complex subunit 1)
- HLTF (helicase like transcription factor)
- HSPA13 (heat shock protein family A (Hsp70) member 13)
- IFIT2 (interferon induced protein with tetratricopeptide repeats 2)
- IFT122 (intraflagellar transport 122)
- IGHM (immunoglobulin heavy constant mu)
- ITGA10 (integrin subunit alpha 10)
- ITGB3 (integrin subunit beta 3)
- KCNK5 (potassium two pore domain channel subfamily K member 5)
- KCNMA1 (potassium calcium-activated channel subfamily M alpha 1)
- KIAA0753 (KIAA0753)
- KRT19P2 (keratin 19 pseudogene 2)
- LCN2 (lipocalin 2)
- LHX1 (LIM homeobox 1)
- NAXD (NAD(P)HX dehydratase)
- NFKBIA (NFKB inhibitor alpha)
- NOTCH1 (notch receptor 1)
- NQO2 (N-ribosyldihydronicotinamide:quinone dehydrogenase 2)
- NR2E3 (nuclear receptor subfamily 2 group E member 3)
- NR2F6 (nuclear receptor subfamily 2 group F member 6)
- NTRK2 (neurotrophic receptor tyrosine kinase 2)
- OAT (ornithine aminotransferase)
- PDGFRA (platelet derived growth factor receptor alpha)
- PNLIPRP2 (pancreatic lipase related protein 2 (gene/pseudogene))
- PPIL2 (peptidylprolyl isomerase like 2)
- PTN (pleiotrophin)
- PVR (PVR cell adhesion molecule)
- RARB (retinoic acid receptor beta)
- SIKE1 (suppressor of IKBKE 1)
- ST3GAL6 (ST3 beta-galactoside alpha-2,3-sialyltransferase 6)
- TM2D3 (TM2 domain containing 3)
- TRAP1 (TNF receptor associated protein 1)
- ZNF783 (zinc finger protein 783)
- ZNF79 (zinc finger protein 79)
- ZNHIT2 (zinc finger HIT-type containing 2)
- ZNHIT6 (zinc finger HIT-type containing 6)
- ZSCAN5A (zinc finger and SCAN domain containing 5A)
- ZWILCH (zwilch kinetochore protein)
- ZWINT (ZW10 interacting kinetochore protein)
- ZXDC (ZXD family zinc finger C)

Down-regulated or lower (45):
ABCC6 ACAP1 ACO2 ADSS2 APBB2 ARHGAP19 BCAR3 BIRC2 C11orf71 CALU CAMSAP2 CASP10 CCDC85B CDKN2D CHD7 CHL1 CHN1 COX7C CPA2 CTAG2 DKK3 DPF2 EPM2A EYA2 FGFR3
IKBKB ITCH JPT2 KPNB1 KRTAP9-9 KSR1 LDOC1 MFNG NOX4 PGM1 PRCP RB1 RBKS RETREG2 SMYD3 STAMBP STX4 TMEM97 TRAM2 XBP1
